Organism: Mus musculus
Source: Enrichr library SysMyo Muscle Gene Sets
Set type: genes differentially expressed in disease samples or models against controls
Resource: http://sys-myo.rhcloud.com/

Down-regulated or lower (88):
Phf7, Otub2, Rpl15, Cst6, Igfals, As3mt, Ces1d, Tex2, Pgm2l1, Slco3a1, Zfp532, Tab2, Lrfn3, Aurka, Sms, E230013L22Rik, Homer2, Rims4, Nherf4, Clu, Dcun1d4, 1700001O22Rik, 9530018H14Rik, 9330161L09Rik, Fam174a,
Padi2, Efcab6, Rasd2, E2f3, Itga4, Ntmt2, Adgrl1, Ppp1r1a, Tbc1d1, Egf, Zfand3, Dach2, Pde8a, Pygo1, Reep6, Tecta, Hnmt, Akt2, Zfp180, Pgcka1, Pla2g7, Tpx2, Dapp1, Ripor2, Slc15a5,
Slc4a4, E2f6, Hlf, Cd24a, Ly6g6e, Ces1e, Zbtb38, Tenm3, Acot7, BC052040, Snph, Ca11, Prima1, Itpr1, Gca, Rab11fip2, Dusp26, Evc, Tmem8b, Stk40, Kcnb1, Cd27, Prxl2a, Ebag9, Celsr2,
2810414N06Rik, Tpd52, H2bc6, Wfikkn2, Polr3g, Cacng7, Gm15743, Thpo, Zfp106, Ralgapa2, H4c9, Shisa3, Dlg1

Gene set: MGS1358 Murine male age12wk tib anterior day21 post glycerol injection v day0 GSE45577
Study: GSE45577
